Genes Up-Regulated In Astrocytes Of zQ175DN Vs WT PMID32681824
Mus musculus, Enrichr library HDSigDB Mouse 2021

Study: PMID:32681824
Set type: gene signatures collected for Huntington's disease research
Resource: https://www.hdinhd.org/

Genes (57):
- Adgrb3 (adhesion G protein-coupled receptor B3)
- Akap6 (A kinase anchor protein 6)
- Ank3 (ankyrin 3, epithelial)
- Cdh18 (cadherin 18)
- Celf2 (CUGBP, Elav-like family member 2)
- Cntnap2 (contactin associated protein-like 2)
- Csmd1 (CUB and Sushi multiple domains 1)
- Csmd3 (CUB and Sushi multiple domains 3)
- Ctnna2 (catenin alpha 2)
- Dcc (DCC netrin 1 receptor)
- Dgki (diacylglycerol kinase, iota)
- Dlg2 (discs large MAGUK scaffold protein 2)
- Dlgap1 (DLG associated protein 1)
- Epha6 (Eph receptor A6)
- Erc2 (ELKS/RAB6-interacting/CAST family member 2)
- Fgf14 (fibroblast growth factor 14)
- Frmd4a (FERM domain containing 4A)
- Galntl6 (UDP-N-acetyl-alpha-D-galactosamine:polypeptide N-acetylgalactosaminyltransferase-like 6)
- Gria1 (glutamate receptor, ionotropic, AMPA1 (alpha 1))
- Grm5 (glutamate receptor, metabotropic 5)
- Grm7 (glutamate receptor, metabotropic 7)
- Hs6st3 (heparan sulfate 6-O-sulfotransferase 3)
- Il1rapl1 (interleukin 1 receptor accessory protein-like 1)
- Kcnd2 (potassium voltage-gated channel, Shal-related family, member 2)
- Kcnip4 (Kv channel interacting protein 4)
- Kcnq3 (potassium voltage-gated channel, subfamily Q, member 3)
- Kcnq5 (potassium voltage-gated channel, subfamily Q, member 5)
- Kctd16 (potassium channel tetramerisation domain containing 16)
- Kirrel3 (kirre like nephrin family adhesion molecule 3)
- Lingo2 (leucine rich repeat and Ig domain containing 2)
- Lrfn5 (leucine rich repeat and fibronectin type III domain containing 5)
- Lrp1b (low density lipoprotein-related protein 1B)
- Lrrc4c (leucine rich repeat containing 4C)
- Lrrc7 (leucine rich repeat containing 7)
- Lrrtm4 (leucine rich repeat transmembrane neuronal 4)
- Macrod2 (mono-ADP ribosylhydrolase 2)
- Mgat4c (MGAT4 family, member C)
- Msi2 (musashi RNA-binding protein 2)
- Negr1 (neuronal growth regulator 1)
- Nkain2 (Na+/K+ transporting ATPase interacting 2)
- Nlgn1 (neuroligin 1)
- Nrg1 (neuregulin 1)
- Nrg3 (neuregulin 3)
- Nrxn3 (neurexin III)
- Opcml (opioid binding protein/cell adhesion molecule-like)
- Pde4b (phosphodiesterase 4B, cAMP specific)
- Phactr1 (phosphatase and actin regulator 1)
- Prdm16 (PR domain containing 16)
- Ptprd (protein tyrosine phosphatase receptor type D)
- Rbfox1 (RNA binding protein, fox-1 homolog (C. elegans) 1)
- Rgs6 (regulator of G-protein signaling 6)
- Robo1 (roundabout guidance receptor 1)
- Robo2 (roundabout guidance receptor 2)
- Rtn1 (reticulon 1)
- Sgcz (sarcoglycan zeta)
- Syt1 (synaptotagmin I)
- Tenm2 (teneurin transmembrane protein 2)
